Set: LAMP2
Species: Homo sapiens
Database: Harmonizome dataset LINCS L1000 CMAP CRISPR Knockout Consensus Signatures
Description: lysosomal-associated membrane protein 2. The protein encoded by this gene is a member of a family of membrane glycoproteins. This glycoprotein provides selectins with carbohydrate ligands. It may play a role in tumor cell metastasis. It may also function in the protection, maintenance, and adhesion of the lysosome. Alternative splicing of this gene results in multiple transcript variants encoding distinct proteins. [provided by RefSeq, Jul 2008] (NCBI Entrez Gene Database, 3920)
Link: https://ncbi.nlm.nih.gov/gene/3920
Set type: gene perturbation
Association: gene-gene associations by differential expression of gene A following perturbation of gene B
Measurement: gene expression by L1000 assay

Increased expression (250):
CXCL14, NFATC3, ADH1B, SELENOP, PRDX2, ASPN, RPA3, FABP4, TIMP3, SLIT2, PCK1, AKR7A2, INSIG1, HOPX, TMT1A, ADH1C, PLA2G2A, CD36, DCXR, NID1, PLK1, ACKR3, POLE2, IMPA2, FRZB,
ANPEP, FGFR3, DLGAP5, TFPI, GSTA1, RBM3, SDC2, SPARCL1, COLEC12, CHRDL1, THAP12, SIVA1, COL3A1, HADHA, SERPINF1, HBB, SLC37A4, CXCL12, FABP1, PLSCR4, ECI2, SUB1, SMC1A, FAM3C, BIRC5,
FOXM1, SEPTIN10, DNASE1L3, FASN, KIF20A, CLEC3B, ABCA8, CLCA1, ACSL5, ZBTB18, AKR7A3, CD302, CALD1, PDGFRA, CCNF, RAPSN, DCK, PRKDC, CD209, RNASE1, CENPX, PSD3, SDC1, TK1, PAFAH1B3,
NDC80, ADGRF5, GSTA4, C1orf115, SPC25, HMGB2, CNN3, GINS1, LYVE1, RAD51AP1, NEK2, AURKB, UGT2B15, LGR4, KRT1, TMSB15A, PEX2, CYP3A4, CDCA4, CDO1, CDC45, NHERF1, CRIP2, PLPP3, A2M,
MUC2, COL14A1, IDH2, SPARC, ANP32E, RUVBL1, FBXO5, FBLN2, CALML5, ABCD3, PRIM1, LIG1, TMPO, PBK, NCAPH, SLC5A6, NDUFB6, MCM2, MAB21L2, CDKN1B, RNASEH2A, GCK, ADIRF, PLN, FSTL1,
SRPX, CILP, KIF15, ACTL6A, PIMREG, CLEC2B, MYBL2, SELENBP1, NSD2, SEC23A, PTPRN2, ARHGAP29, EGLN3, VRK1, NEIL3, TMEM106C, MCM5, NHS, TSPAN4, TOX3, RARRES2, TMEM38B, ELOVL6, FBLN1, NUDT1,
TMEM176B, GCG, COMP, REG3A, HMGB1, ENPP2, ASF1B, TACC3, RCAN2, CTNNAL1, PSMD4, OLFM4, AGTR1, NELL1, CDC20, ARHGEF40, GTSE1, HLA-DPA1, DDX39A, ATF1, SKP2, PCOLCE, KIF18B, AKT1, MTUS1,
CIT, CYP3A5, ALDOA, CENPF, FCGBP, TOP2A, MGP, SLC29A1, KRT2, CDCA3, PER3, HMGB3, HELLS, HSD17B2, COL6A2, GLO1, ISLR, CHP2, CHEK2, BARD1, CDC42EP4, PDE2A, PDGFRB, TARDBP, GAA,
PMP22, DHRS11, MCM6, BNIP3, YEATS4, PDGFRL, DCPH1, KHK, HPF1, SNX7, DTWD1, FXYD6, DEK, PFKL, F2R, OIP5, CRLF1, NPM3, LOXL1, HMMR, CDK1, TFF3, TMEM14A, CDT1, ARHGAP19,
DNA2, CKS1B, TMX1, MPHOSPH9, FCER1A, ICMT, PTCH1, IGFBP1, SLC6A8, MELK, TUBA1A, SPINK1, OLFM1, DEGS1, CDC7, SNRPA, UNG, SNRPB, COXFA4L2, DCN, PMF1, IGF1, CCN2, LYZ, DPM3

Decreased expression (248):
HSPA1A, CDKN1A, CHAC1, RELB, HMOX1, DEPTOR, H2BC5, GPRC5A, TFPI2, KYNU, ASNS, SSBP2, SLC7A11, FOLR1, TNFAIP3, CALB1, CEMIP, ZMAT3, LGALS3BP, IFI6, ANXA1, PSAP, TNFSF10, CXCL8, CRYAB,
LCN2, MAL, MVP, PDZK1IP1, RCAN1, H2AC6, SERPINB2, BIK, ISG20, PPP1R15A, AMIGO2, DHRS2, MYOF, LBH, SAT1, STXBP2, TIPARP, VLDLR, HSPH1, KLK10, KLK11, PRAME, S100A11, SLC7A5, IER5,
GSTP1, SGK1, CEACAM6, DNAJB2, FOSB, GADD45A, GDF15, HSPB8, YPEL5, SLPI, TRIM22, SLC12A2, IRS2, LAMC2, AUTS2, CXCL5, TRIP6, GALNT7, MAP1LC3B, EIF5A, TSPAN8, PMEPA1, ATF3, TM4SF1, JUNB,
MMP7, PMAIP1, TMEM87A, OXTR, IFI27, QPCT, COG7, MICAL2, RIPK2, CD37, ISG15, LY96, MKNK2, SPRR3, SPR, MAGEA3, POLDIP2, SLC7A7, CAPG, NEU1, BAZ2B, NRCAM, RBM34, ABLIM1, TGFA,
TIMM22, NUPR1, CNOT4, SIRPA, ZFP36, EIF5, TNNC1, TRIM16, ADO, ZBED2, UBE2L6, MEIS1, CCL20, CEBPB, PCDH9, BTG2, STAT1, NEFH, KLHL24, ANXA3, LAMP3, INPP4B, CD55, BEX4, RTCA,
CSGALNACT1, SIK1, KRT81, PTK2, BTG1, BAX, S100P, OPTN, P4HA2, SLC16A4, HSPB1, RRAGD, ZNF91, CFB, TAP1, UBE2H, LARP6, TSPAN31, H2BC12, TARBP1, WWC1, TPD52L1, PTHLH, KRT7, MX1,
COCH, ID3, IFIT3, TYMP, ABCC4, ATP6V0E1, OAS2, NIBAN1, RASSF2, FHL2, STC2, IRF7, CYP27B1, PLIN3, NPAS2, CTSZ, CTSD, ATF4, SLC3A2, MAP4K4, GRN, PRSS23, CITED2, SP100, CUX1,
IFIT1, BST2, SLC2A1, RSL1D1, SERINC5, HACD1, KCNJ16, SYNGR2, ZNF394, PARP12, SCEL, BASP1, AIM2, PEG10, IFITM1, STK38, DNAJC12, IFI44L, HERC6, TRIB3, ALDH7A1, ECM1, ATP6V1D, TRIP12, FLRT3,
CYP24A1, FOSL2, TNFRSF12A, SCG5, SOD2, CDH6, ADAM10, PSEN1, TUFT1, GABARAPL1, SNHG32, TM9SF2, TRIM38, SLC1A1, KRT13, GSDME, BCL3, COL9A2, PSMB8, OAS1, CEBPG, CRISP3, TNFRSF10B, KPNA4, ARHGEF3,
DEFB1, OGA, DNAJA1, GADD45B, MYO1C, SLC6A14, ANKRD13C-DT, HSPD1, PLAUR, GARS1, ERP44, FXR1, RGS10, LAT2, MALT1, GGT1, CAST, CCDC6, NUDT4, H2BC21, TNFAIP2, HAVCR1, SLC48A1
